Organism: Homo sapiens
Source: Harmonizome dataset Tahoe Therapeutics Tahoe 100M Perturbation Atlas
Set type: drug perturbation
Association: gene-drug perturbation associations by differential expression of gene following drug perturbation
Measurement: gene expression by RNA-seq

Increased expression (100):
AKAP12 ATP2B1 DCBLD2 TMEM156 PTGS2 EXT1 SFTPA2 NPM1 APLP2 TPR ERRFI1 HSP90AA1 ITGA2 PRRC2C NTN4 B2M CXCL8 ABL2 HSP90AB1 ASPH NR3C1 TMED9 TOP1 TBC1D8 HSP90B1
LOC102724023 PLOD2 PPP1R15A KTN1 GOLGA4 HIVEP2 RND3 CD55 TPM3 BASP1 RTN4 YBX3 HSPA8 TMF1 SAMD4A PITPNC1 DUSP6 EIF3A GPATCH2L DOCK5 RSRC2 HNRNPA2B1 LTBP1 KCNK1 BOD1L1
PDLIM5 RAI14 ITGB1 TFPI CENPF ELL2 FAT1 HIPK2 BZW1 RICTOR AKAP9 DSTN SVIL CRIM1 ASH1L ITGA1 HNRNPU CHD1 ATP1B1 SERINC1 STC2 ENO1 TXNRD1 VMP1 SON
SOX9 CTSB CALR UBXN4 IFI6 PALLD CUL3 CLIP2 MAPKAPK2 KIF5B RASAL2 CDH11 IFI27 NOTCH2 WBP11 ARL6IP1 BCLAF1 LMNA EIF4G1 ZSWIM6 WWTR1 ACTR3 MACF1 AKAP13 BRD2

Decreased expression (100):
- GAPDH (glyceraldehyde-3-phosphate dehydrogenase)
- FN1 (fibronectin 1)
- NRG1 (neuregulin 1)
- TMSB10 (thymosin beta 10)
- PKM (pyruvate kinase M1/2)
- HMGA2 (high mobility group AT-hook 2)
- RPLP1 (ribosomal protein lateral stalk subunit P1)
- NDRG1 (N-myc downstream regulated 1)
- TRIO (trio Rho guanine nucleotide exchange factor)
- POLR2A (RNA polymerase II subunit A)
- INTS6 (integrator complex subunit 6)
- RPS24 (ribosomal protein S24)
- P4HB (prolyl 4-hydroxylase subunit beta)
- CADM1 (cell adhesion molecule 1)
- TPT1 (tumor protein, translationally-controlled 1)
- AEBP2 (AE binding protein 2)
- ERO1A (endoplasmic reticulum oxidoreductase 1 alpha)
- MBD5 (methyl-CpG binding domain protein 5)
- SLC25A37 (solute carrier family 25 member 37)
- RBPJ (recombination signal binding protein for immunoglobulin kappa J region)
- FAM20C (FAM20C golgi associated secretory pathway kinase)
- RPS25 (ribosomal protein S25)
- APOLD1 (apolipoprotein L domain containing 1)
- LRRC23 (leucine rich repeat containing 23)
- IER3 (immediate early response 3)
- RBMS3 (RNA binding motif single stranded interacting protein 3)
- PHLDA1 (pleckstrin homology like domain family A member 1)
- RPS11 (ribosomal protein S11)
- HLA-B (major histocompatibility complex, class I, B)
- RPS23 (ribosomal protein S23)
- RPS16 (ribosomal protein S16)
- RAD51B (RAD51 paralog B)
- KCNMA1 (potassium calcium-activated channel subfamily M alpha 1)
- RPS20 (ribosomal protein S20)
- GNAS (GNAS complex locus)
- ZBTB20 (zinc finger and BTB domain containing 20)
- RPS19 (ribosomal protein S19)
- RPS29 (ribosomal protein S29)
- SOX5 (SRY-box transcription factor 5)
- RPL31 (ribosomal protein L31)
- GLIS3 (GLIS family zinc finger 3)
- VDAC1 (voltage dependent anion channel 1)
- AKAP10 (A-kinase anchoring protein 10)
- DPYD (dihydropyrimidine dehydrogenase)
- TBL1XR1 (TBL1X/Y related 1)
- BABAM2 (BRISC and BRCA1 A complex member 2)
- S100A6 (S100 calcium binding protein A6)
- RPL28 (ribosomal protein L28)
- HNRNPH1 (heterogeneous nuclear ribonucleoprotein H1)
- LRMDA (leucine rich melanocyte differentiation associated)
- TAS2R14 (taste 2 receptor member 14)
- DNAH5 (dynein axonemal heavy chain 5)
- PRELID2 (PRELI domain containing 2)
- RPL23 (ribosomal protein L23)
- IMMP2L (inner mitochondrial membrane peptidase subunit 2)
- CTSD (cathepsin D)
- IRAK3 (interleukin 1 receptor associated kinase 3)
- ZMYND8 (zinc finger MYND-type containing 8)
- SUMF1 (sulfatase modifying factor 1)
- TTC28 (tetratricopeptide repeat domain 28)
- GNPDA1 (glucosamine-6-phosphate deaminase 1)
- UGDH (UDP-glucose 6-dehydrogenase)
- GOLPH3L (golgi phosphoprotein 3 like)
- TENM4 (teneurin transmembrane protein 4)
- RPL19 (ribosomal protein L19)
- ARF1 (ARF GTPase 1)
- RPL38 (ribosomal protein L38)
- SDK1 (sidekick cell adhesion molecule 1)
- SOD2 (superoxide dismutase 2)
- AGAP1 (ArfGAP with GTPase domain, ankyrin repeat and PH domain 1)
- PDE4D (phosphodiesterase 4D)
- RPLP2 (ribosomal protein lateral stalk subunit P2)
- AOPEP (aminopeptidase O (putative))
- ZNF292 (zinc finger protein 292)
- CD109 (CD109 molecule)
- ACTN4 (actinin alpha 4)
- EXOC4 (exocyst complex component 4)
- EEF2 (eukaryotic translation elongation factor 2)
- FHIT (fragile histidine triad diadenosine triphosphatase)
- HMGA1 (high mobility group AT-hook 1)
- S100A10 (S100 calcium binding protein A10)
- ATG7 (autophagy related 7)
- RPS15 (ribosomal protein S15)
- RPLP0 (ribosomal protein lateral stalk subunit P0)
- GRB10 (growth factor receptor bound protein 10)
- COG5 (component of oligomeric golgi complex 5)
- RPH3AL (rabphilin 3A like (without C2 domains))
- TBC1D22A (TBC1 domain family member 22A)
- AUTS2 (activator of transcription and developmental regulator AUTS2)
- SEMA4A (semaphorin 4A)
- CNIH3 (cornichon family AMPA receptor auxiliary protein 3)
- CCND1 (cyclin D1)
- TBCA (tubulin folding cofactor A)
- PRKCA (protein kinase C alpha)
- TIAM2 (TIAM Rac1 associated GEF 2)
- NPC1 (NPC intracellular cholesterol transporter 1)
- KDM3B (lysine demethylase 3B)
- SIPA1L3 (signal induced proliferation associated 1 like 3)
- PFKFB4 (6-phosphofructo-2-kinase/fructose-2,6-biphosphatase 4)
- DENND4C (DENN domain containing 4C)

Gene list: Goserelin (acetate)_SW 900
Goserelin (acetate) perturbation in SW 900 cell line (Tahoe Therapeutics)
